# CPC015 MCF7 24H-amlodipine besylate-10.0

Organism: Homo sapiens
Source: Enrichr library LINCS L1000 Chem Pert
Set type: genes differentially expressed after treatment with a drug or compound
Resource: https://clue.io/

Up-regulated or higher (57):
- ADCY2 (adenylate cyclase 2)
- ADH5 (alcohol dehydrogenase 5 (class III), chi polypeptide)
- ANXA2P1 (annexin A2 pseudogene 1)
- APEX1 (apurinic/apyrimidinic endodeoxyribonuclease 1)
- APLNR (apelin receptor)
- APOE (apolipoprotein E)
- ARHGAP11A (Rho GTPase activating protein 11A)
- ARHGAP28 (Rho GTPase activating protein 28)
- ASRGL1 (asparaginase and isoaspartyl peptidase 1)
- ATAD2 (ATPase family AAA domain containing 2)
- ATN1 (atrophin 1)
- BATF (basic leucine zipper ATF-like transcription factor)
- BCL7B (BAF chromatin remodeling complex subunit BCL7B)
- BHLHE40 (basic helix-loop-helix family member e40)
- BRD3OS (BRD3 opposite strand)
- C5 (complement C5)
- CA12 (carbonic anhydrase 12)
- CACNB2 (calcium voltage-gated channel auxiliary subunit beta 2)
- CACYBP (calcyclin binding protein)
- CBFA2T2 (CBFA2/RUNX1 partner transcriptional co-repressor 2)
- CCR9 (C-C motif chemokine receptor 9)
- CDKN2D (cyclin dependent kinase inhibitor 2D)
- CHRDL1 (chordin like 1)
- CLASP2 (cytoplasmic linker associated protein 2)
- CLCN7 (Cl-/H+ antiporter 7)
- DNAH3 (dynein axonemal heavy chain 3)
- DSG2 (desmoglein 2)
- ELAVL1 (ELAV like RNA binding protein 1)
- ELP4 (elongator acetyltransferase complex subunit 4)
- EP400 (E1A binding protein p400)
- FBXO11 (F-box protein 11)
- FRS2 (fibroblast growth factor receptor substrate 2)
- GHR (growth hormone receptor)
- GMNN (geminin DNA replication inhibitor)
- H2BC8 (H2B clustered histone 8)
- HLF (HLF transcription factor, PAR bZIP family member)
- HLTF (helicase like transcription factor)
- HTR5A (5-hydroxytryptamine receptor 5A)
- HUS1 (HUS1 checkpoint clamp component)
- IDH2 (isocitrate dehydrogenase (NADP(+)) 2)
- IL22RA1 (interleukin 22 receptor subunit alpha 1)
- LMF2 (lipase maturation factor 2)
- LSM14A (LSM14A mRNA processing body assembly factor)
- MARS1 (methionyl-tRNA synthetase 1)
- NAXD (NAD(P)HX dehydratase)
- NOTCH1 (notch receptor 1)
- NPRL3 (NPR3 like, GATOR1 complex subunit)
- NVL (nuclear VCP like)
- PRB1 (proline rich protein BstNI subfamily 1)
- PROS1 (protein S)
- PTK2B (protein tyrosine kinase 2 beta)
- SMC1A (structural maintenance of chromosomes 1A)
- STK10 (serine/threonine kinase 10)
- TMEM230 (transmembrane protein 230)
- TRIM2 (tripartite motif containing 2)
- UTP25 (UTP25 small subunit processome component)
- VWA7 (von Willebrand factor A domain containing 7)

Down-regulated or lower (56):
- ACTB (actin beta)
- AKTIP (AKT interacting protein)
- ANKRD27 (ankyrin repeat domain 27)
- APBA1 (amyloid beta precursor protein binding family A member 1)
- ARHGDIB (Rho GDP dissociation inhibitor beta)
- ARMC8 (armadillo repeat containing 8)
- ASB1 (ankyrin repeat and SOCS box containing 1)
- ATP5MJ (ATP synthase membrane subunit j)
- ATP9A (ATPase phospholipid transporting 9A)
- BAD (BCL2 associated agonist of cell death)
- BTN3A1 (butyrophilin subfamily 3 member A1)
- C2CD2 (C2 calcium dependent domain containing 2)
- CD47 (CD47 molecule)
- CD84 (CD84 molecule)
- CDH18 (cadherin 18)
- CDKL5 (cyclin dependent kinase like 5)
- CIC (capicua transcriptional repressor)
- CLDN9 (claudin 9)
- COL4A6 (collagen type IV alpha 6 chain)
- COL5A1 (collagen type V alpha 1 chain)
- DAXX (death domain associated protein)
- EIF4G1 (eukaryotic translation initiation factor 4 gamma 1)
- FERMT2 (FERM domain containing kindlin 2)
- FGF18 (fibroblast growth factor 18)
- FRAT2 (FRAT regulator of Wnt signaling pathway 2)
- FUBP1 (far upstream element binding protein 1)
- FXYD3 (FXYD domain containing ion transport regulator 3)
- GFI1B (growth factor independent 1B transcriptional repressor)
- GPATCH3 (G-patch domain containing 3)
- GSTA1 (glutathione S-transferase alpha 1)
- GTF2A1 (general transcription factor IIA subunit 1)
- GUCA2B (guanylate cyclase activator 2B)
- H2AC8 (H2A clustered histone 8)
- H2BC5 (H2B clustered histone 5)
- HROB (homologous recombination factor with OB-fold)
- IL12A (interleukin 12A)
- IL1R1 (interleukin 1 receptor type 1)
- LSR (lipolysis stimulated lipoprotein receptor)
- MYL9 (myosin light chain 9)
- NRTN (neurturin)
- OXCT1 (3-oxoacid CoA-transferase 1)
- PRUNE1 (prune exopolyphosphatase 1)
- PSME2 (proteasome activator subunit 2)
- RPN1 (ribophorin I)
- STAT5B (signal transducer and activator of transcription 5B)
- TFDP1 (transcription factor Dp-1)
- TG (thyroglobulin)
- TIMM17B (translocase of inner mitochondrial membrane 17B)
- WASF3 (WASP family member 3)
- ZC2HC1C (zinc finger C2HC-type containing 1C)
- ZNF783 (zinc finger protein 783)
- ZNF787 (zinc finger protein 787)
- ZNF79 (zinc finger protein 79)
- ZNHIT2 (zinc finger HIT-type containing 2)
- ZNHIT3 (zinc finger HIT-type containing 3)
- ZNHIT6 (zinc finger HIT-type containing 6)
